Organism: Homo sapiens
Source: Enrichr library LINCS L1000 Chem Pert
Set type: genes differentially expressed after treatment with a drug or compound
Resource: https://clue.io/

Up-regulated or higher (129):
AAMDC, ADAMTS1, ADIPOR2, ADRB2, AKR1B10, ALDOB, ALDOC, AMDHD2, APOA1, ARHGAP29, ARHGEF18, ATF3, ATP6V1D, BPGM, BST2, BTG1, BTG2, CADM1, CAP1, CARMIL1, CCL20, CCND3, CCNG2, CDC42, CDKN1A,
CHGB, CITED2, CNTNAP2, CSRP1, CYB5A, DAPK1, DDIT4, DHRS2, DNAJB9, DNAJC6, DUSP10, DUSP6, EAF2, EDNRB, EFNB2, EZR, FAM107A, FAM117A, FOLR1, FOSB, GADD45B, GAGE3, GATA6, GATM, GLO1,
H1-2, H2AC11, H2AC6, H2BC21, H2BC5, H3C10, H4C8, HCAR3, HPS5, ID4, IFI27, IFI44L, IFI6, IFIT1, ITM2C, JARID2, JUN, JUND, KAZN, KDM5A, KLF9, L1CAM, LACTB2, LIMA1, LRCH4,
MAGEA3, MAGEA6, MAGEB2, MAOB, MAPRE2, MCOLN1, MICA, MID1, MMP1, MT1X, NCAM1, NEDD9, NEU1, NFIL3, NOSIP, OLFM4, PEG10, PLK2, POR, PPP1R15A, PRKAR2B, PSAP, RAB11FIP1, RAD9A, RCAN1,
RHOB, RRAD, RRAGC, RRAGD, SAT1, SERPINE1, SF1, SGCE, SKAP2, SKIC2, SLC1A1, SLC1A4, SOX9, SPIB, SPINK2, SQSTM1, SRGN, SSBP2, ST6GALNAC5, STAT1, TIPARP, TNFSF10, TNFSF9, TPD52, TPP1,
TPST2, TUBB2B, UGCG, WIPI1

Down-regulated or lower (101):
DUSP4 LOC100506168 ZMYM2 NT5E PLK1 COL6A2 ADI1 KLK11 KEAP1 HDGFL3 SH3YL1 SERPINH1 TOP2A MMP9 ID1 SORBS3 NMI ILF3 HOPX PRNP PCLAF ALCAM AZGP1 SREK1 RUFY3
ANK3 LMNB1 NME4 ANXA1 HSPB1 HMGA2 SPRY2 USP22 HDDC2 ECPAS HNRNPH1 SUCLG2 EPCAM PAM POLE2 NETO2 PODXL TFDP1 ZEB1 FABP4 CCND1 POLR2I FOSL1 NID1 BASP1
IFRD2 LOXL1 RCN1 NIBAN1 VEGFA PDGFC GALNT12 TPBG NRP1 LSM5 DPYD TFF1 XIST HSPH1 COL6A1 BAZ1A ZNF532 PLSCR3 P4HTM MSMB A2M PDLIM1 CBR3 HSPD1 FSTL1
SLC5A3 MYOF SCUBE2 STEAP3 PFKL BAG3 PSMB6 COL5A2 TYMS MLLT11 MAP4K4 CDK2AP1 SLC35F2 ESR1 RUNX1 TLCD3A ITGB5 PPIC DCTD DPYSL3 MCM3 AKT1 PLBD1 MDK MAPK13
NSD2

Gene list: LJP007 PC3 24H-vorinostat-10
